Organism: Homo sapiens
Source: DSigDB
Evidence: expression signature from Connectivity Map microarrays

Down in HL60 cells (2):
PLOD2, SLC6A8

Down in MCF7 cells (15):
NPIPB4, ZNF652, TMED2, SDHC, NPIPB3, NPIPB5, BRIP1, CFDP1, MCL1, RFC3, LOC613037, TRMT2B, CCNE2, FUS, NPIPB11

Up in MCF7 cells (3):
- FKBP10 (FKBP prolyl isomerase 10)
- PPP3R1 (protein phosphatase 3 regulatory subunit B, alpha)
- SLC35E2A (solute carrier family 35 member E2A (pseudogene))

Down in PC3 cells (35):
ANP32A APP ATP6V1A BCL2L1 CALR CANX CHM CLIC4 CLPTM1 DDX3X EXOC5 FCF1 FKBP1A LARP1 MAP3K2 MAZ MET PHLDA1 PKM PTMS PXN RBPMS RDX SEC23A SKP2
SLC16A1 TBL1XR1 TFAP2A TLN1 TMED2 TMPO U2AF2 UBA6 UBE4B YWHAE

Up in PC3 cells (56):
ACAP2 AKT3 ANKRD12 APLP2 ATP6V0E1 CARMIL1 COX5B DHX29 EBP EEF1D EEF1E1 EIF5B ENO1 ERAP1 FAM131A FBXO11 FGFR2 GGCX GRSF1 GUK1 HDGFL3 HSP90B1 IER3IP1 IK MAGT1
MCL1 MRPL52 NCKAP1 NPEPPS NUCKS1 PGK1 PMCH PRRC2C RAB2A RHEB RMND5B RPAIN RPL14 RPL27A RPL37A RPL38 RPLP2 RPS10 RPS11 SIDT2 SNRPE STC1 TCF3 TFG TMCO6
TRAM1 TWF1 TXN UTP18 VDAC3 YY1

Compound: nilutamide
